Organism: Mus musculus
Source: Enrichr library Disease Perturbations from GEO
Set type: genes differentially expressed in disease samples or models against controls
Resource: http://www.ncbi.nlm.nih.gov/geo/

Up-regulated or higher (426):
1700031F05Rik 2310007H11Rik 5730408K05Rik 9330121J05Rik A4galt Aass Abca1 Acta1 Actc1 Actn2 Acy3 Adgrg1 Adh1 Agtr1a AI427809 Akr1b8 Aldh1l1 Aldh3a1 Aldh3b1 Ankrd69 Anxa2 Anxa8 Apobec2 Apoc1 Apod
Aqp3 Aqp5 Armc5 Arrdc2 Asb5 Asf1b Asic3 Asl Asprv1 Atox1 Atp1a2 Atp2a1 Atp5f1e Atp7b Axl AY036118 B930036N10Rik B9d2 BC030870 BC051142 BC051628 Bcar3 Bcat2 Bcl6 Bdh2
Begain Bgn Bloc1s1 Blvrb Bricd5 Btnl9 C1qc C4b Calml3 Capg Carhsp1 Casq1 Cbln3 Cbr2 Ccdc158 Ccdc187 Ccl11 Ccl17 Ccl9 Cd40 Cda Cdc42ep2 Ceacam1 Chi3l1 Chrna5
Chrnb1 Chrnb4 Ciart Ckm Ckmt2 Clmb Cmbl Col18a1 Col1a1 Col1a2 Col3a1 Cox6a2 Cox6b2 Cox7a1 Cox8b Coxfa4l2 Cpxm1 Crhbp Crip1 Crip2 Crym Csf1r Ctdsp1 Cutal Cyba
Cyp2f2 Cyp3a25 Cyp4a12a Cyp4a12b D630023F18Rik Dcn Dct Ddr2 Des Dpt Dsg1a E230001N04Rik Edn2 Ednra Efhd1 Eif6 Emp1 Emp3 Eng Enpp3 Entrep3 Ephx1 Eps8l1 Epo Etnppl
Exoc3l F830001A07Rik Fabp3 Fam107a Fam177a Fam222b Fbln1 Fcer1g Fitm1 Fkbp10 Fmod Foxd2 Ftl1 Gadd45b Gchfr Gfap Gja1 Gje1 Glb1l3 Gm11961 Gm12238 Gm5478 Gnat3 Gnmt Gpnmb
Gpsm3 Gpx3 Gse1 Gsn Gstm1 Gstm3 Gstm5 Gsto1 Gstp1 H19 H1f1 H2ac4 H2bc3 Habp2 Hba-a1 Hbb-b1 Hbb-bt Hdc Hepacam Htr3a Htra1 Ifi27 Ifi30 Ifitm1 Ifitm2
Ifitm3 Ifna16 Igdcc3 Igf2 Igfbp3 Irf7 Islr Isyna1 Kdelr3 Krt12 Krt13 Krt15 Krt18 Krt4 Krt5 Krt6a Krt6b Krt8 Krt80 Lad1 Lamb2 Lcat Lce1h Lce3a Lcn2
Lfng Lgals1 Lgals3 Lgals3bp Loxl1 Lsp1 Lum Ly6g6c Ly75 Lypd2 Lypd3 Lyz2 Maff Mal Mb Mchr1 Mcub Metrn Mettl23 Mfap2 Mfap4 Mfsd2a Mgst1 Mir22 Mir27b
Mlana Mlip Mpzl2 Mr1 Mrpl28 Mrps28 Msmp Muc21 Muc4 Mvb12a Mybpc1 Myh1 Myh15 Myh2 Myh3 Myh4 Myl1 Myl4 Mylk4 Mylpf Myot Myoz1 Nat9 Nckipsd Ndufa11
Neb Notch2 Nsmce1 Nudt8 Nupr1 Ogn Optc Or10v9 Or6c8 Or6d13 Osmr Pcolce Pdgfb Pdlim4 Pdzk1ip1 Penk Perp Pex39 Pgam2 Pgghg Pglyrp1 Pi16 Pla2g4e Plekhg3 Plet1
Pln Plpp2 Pmel Polr2i Pop7 Ppl Ppp1r1b Prmt2ip Prok1 Prss27 Psca Ptgds Ptges Ptpru Pvalb Rab36 Rab3il1 Ramp1 Rarres2 Rbp1 Retnla Rfx2 Rhbdf2 Rhoc Rhod
Rnu12 Rnu1b6 Rnu2-10 Rny1 Rorc Rpl13a Rplp2 Rprl2 Rprl3 Rps14 Rps21 Rpusd1 Rs5-8s1 Rtp4 S100a11 S100a13 S100b Samd9l Cd36 Scarna13 Scn4a Selenbp1 Selenbp2 Sema5b Sema7a
Serpina3n Serpinb5 Serpinf1 Serping1 Sh3rf2 Slc13a5 Slc15a2 Slc1a4 Slc2a12 Slc34a2 Slc44a3 Slc6a13 Slurp1 Smim24 Smpdl3a Smpx Snhg17 Snhg7 Snora16a Snora20 Snora21 Snora24 Snora28 Snora3 Snora30
Snora31 Snora33 Snora34 Snora44 Snora5c Snora61 Snora62 Snora69 Snora73a Snora73b Snora74a Snord118 Snord15a Snord15b Snord16a Snord22 Snord33 Snord35a Snord35b Snord38a Snord3b4 Snord47 Snord49a Snord49b Snord52
Snord61 Snord68 Snord73b Snord8 Snord87 Sod3 Srebf1 Srl Stfa1 Tap2 Tasp1 Tbc1d16 Tc2n Tcaf2 Tgfbi Tgif2 Tgm2 Timm13 Tm4sf19 Tmbim1 Tmem116 Tmem182 Tmem26 Tmem63a Tmprss11g
Tnfrsf1a Tnnc2 Tnni2 Tnnt3 Tpm2 Trim29 Tspan10 Tspan4 Tspo Ttn Ttr Txnip Tyro3 Tyrobp Tyrp1 Ucp2 Upk1b Upk3bl Uqcr11 Urod Vaultrc5 Vax2 Xlr3b Zfp593 Zfpl1
Zfpm1

Down-regulated or lower (174):
1700001L05Rik, 4933432I09Rik, 9330155M09Rik, A930004D18Rik, AA987161, Abca6, Adam21, Adamts5, Adgrf4, AF251705, AI504432, Ak5, Anp32-ps, Anp32b, Anxa1, Armh4, B230217C12Rik, B3gnt5, BC022960, Bend3, Bhlhe22, Bivm, Bloc1s3, Bst1, C2cd4a,
C77370, Ca4, Cacna2d1, Cbln4, Cbx5, Ccn2, Ccna2, Cdcp3, Chek1, Chml, Chordc1, Coa5, Cryaa, Cryba1, Cryba2, Cryba4, Crybb1, Crybb2, Crybb3, Crygc, Crygd, Cryge, Crygn, Crygs, Dgkb,
Dio2, Dnah9, Dnajc21, Efhc1, Ehd4, Erich5, Fam174c, Flt4, Fndc1, Fut9, Gabrb2, Gabrg1, Gen1, Gja3, Gja8, Gm10048, Gm10551, Gm16498, Gm2027, Gm20274, Gm4787, Gm5592, Gpcpd1, Gpr101, Gpr149,
Gria1, Grifin, Grik2, Grm8, H2-M10.3, H3c15, Hapln4, Hsph1, Ice2, Idi1, Igfbp7, Insl5, Isg15, Itga6, Katnal2, Kbtbd6, Kir3dl1, Klhl15, Krt16, Krt33a, Lim2, Lix1, Malat1, Marveld2, Mip,
Mir140, Mir376a, Mir505, Mir680-2, Ncam2, Nol8, Nudt10, Odc1, Or2d2b, Or4x15, Or51q1, Or6z6, Osbpl8, Otor, P2ry10b, Pcdh20, Pcdhb11, Pip4k2a, Ppm1k, Pros1, R3hdml, Rap1a, Rbis, Rgs7, Rnf125,
Rspo1, Scn2a, Senp8, Serpina1c, Sestd1, Sfrp1, Sh3gl3, Shh, Slc25a40, Slc6a5, Slco1c1, Snord14e, Sowahc, Spatc1l, Spmap1, Spred3, Srd5a2, Syndig1, Tac1, Tas2r108, Tceal5, Tmem123, TMEM28, Topors, Ttc14,
Uprt, Vip, Vmn2r77, Vmn2r96, Vpreb1a, Xiap, Zbtb6, Zc3h8, Zfp268, Zfp322a, Zfp389, Zfp442, Zfp456, Zfp583, Zfp599, Zfp607a, Zfp65, Zfp709, Zfp820, Zfp931, Zfp943, Zfp959, Zfp975, Zfp991

Gene list: obesity DOID-9970 mouse GSE55389 sample 612
Study: GSE55389
